# BRD-K51003626

Organism: Homo sapiens
Source: Harmonizome dataset LINCS L1000 CMAP Chemical Perturbation Consensus Signatures
Set type: small molecule perturbation
Association: gene-small molecule associations by differential expression of gene following small molecule perturbation
Measurement: gene expression by L1000 assay

Increased expression (215):
IFIT5, PSMB9, CD48, MRPL22, RSAD2, GPR65, POLE3, RNASEH2B, ARL6IP5, ST6GALNAC2, SMIM8, PTPN22, LDAF1, CKS2, HSPA14, ZMYM6, NDUFB1, APIP, CXCR6, PRIM2, AKAP5, PLGRKT, DHRS7B, APOBEC3G, RLIG1,
TRIM13, MED18, PSRC1, IFNG, GATA2, SLIRP, IFI44L, RTP4, IFIT1, IFI44, ATP5MJ, ADAMDEC1, KIT, XAF1, TMEM209, MRPL44, TFAM, MRPL48, CYB5R4, CUL2, GM2A, KLF5, BCKDHB, CXCL10, CST7,
HLA-DRB1, DDX60, STX8, CDK8, TMEM126B, NDUFA7, CXCL11, MRPL57, PTPRCAP, ATP5PO, CD53, HERC6, PLN, NDUFB7, VRK1, SS18L2, TCEAL1, IFIT3, CD244, BANK1, SP4, MIPEP, DEPDC1, TRIM48, NDUFA1,
TFEC, ASMTL, HMGB1, DSCC1, POLR1D, COA3, RPL26L1, SKP1, CYBA, CDH3, MRPL40, GLMN, ITGB3BP, LINC00339, RAB27A, RPP30, RRAGB, UBE2N, GTF3A, LYN, ANKRD46, MCTP2, NDUFA9, SNRPF, COX16,
MRPS22, PACC1, GZMA, LIN7B, ENTPD1, ZFAND1, CCR5, HLA-DRA, POP4, AP3S1, SLC25A12, TIMM10, MFF, TUBD1, PDLIM3, MGAT4A, MILR1, PFDN4, C1orf54, CORO1A, PIK3R1, OSGEPL1, C19orf53, MRPS15, NUDT21,
NT5C3A, DNAJC12, POLG2, CCDC69, SAMSN1, LINC02249, ALOX5AP, MRPL35, NDUFB8, CD84, GADD45GIP1, DNAJC15, PIN4, GEMIN6, MED27, ANAPC15, CCDC25, CLASP2, NDUFS3, FERRY3, XCL1, MRAP, PRIM1, EPHA4, ATP5MC1,
CCR1, UNC5C, GZMK, STAT4, CIAO2B, SLC19A4P, PTS, AURKA, CD69, MAD2L1, PDSS1, LSM3, OTULINL, TTC13, COX17, KPNA3, SMG8, PSME1, ANKHD1, CAMLG, ITGAE, CDKAL1, CACNA2D2, MTFR1, TEX11,
SNRNP25, ATG12, EXTL2, NDUFB3, COX11, RNLS, NDUFA8, BCS1L, COMMD8, EVI2A, ZNF124, MRPL34, POLR3K, COPS2, PLAAT4, ATP8B4, SLC14A1, RWDD1, NPRL2, TAS2R4, CCNB1, P2RX5, ENDOD1, RMI1, ABCB7,
GSTCD, LETMD1, MRPL39, PCP4, RBBP5, RFK, IL7, LY86, RSRC1, ACP5, ASNSD1, KRR1, IL2RB, ARHGAP15, ATOX1

Decreased expression (161):
ARID5B, ADGRG1, TPR, MRTFA, SYNE2, SERPINE1, NCOR2, LRP1, PRRC2C, CDV3, SREBF2, HIVEP1, TRIB1, WASF2, MNT, DNAJB2, LDLR, COL5A3, PER2, ACTN4, HNRNPDL, PDGFB, SPTBN2, SOX4, ARHGEF11,
PFKFB3, HSP90B1, PTBP1, FXYD2, SMG9, NPIPA1, YLPM1, ZYX, MAP1S, CRYBA4, SOX13, PSAP, KLF6, EWSR1, PELI1, GARS1, TGOLN2, DGKA, U2AF2, MICALL1, TMEM151B, SF3A1, GAL3ST1, PIM1, CDC42BPB,
BCKDK, SMARCC1, RNF24, ST3GAL1, SLC12A9, CASKIN2, SIN3B, ATOSB, PKD1P1, EEIG1, MCL1, WIZ, SPMAP2, CBX1, EIF4H, SCAMP4, HNRNPU, LAMA3, CHSY1, KIAA0513, TMEM214, GOLGB1, CDH2, IGF2BP2, UBAP2L,
PRR36, R3HDM4, BHLHE40, RAB3GAP1, CHST3, LMNA, YY1AP1, NUDC, FAM222B, ARHGEF2, ZFAND5, IGF2R, CLIP2, AACS, SON, SMOX, STRN4, ATP6V0C, GANAB, ZNF146, MYH9, HNRNPA2B1, ITGA5, SBNO2, GRB14,
KLF10, TPP1, PGRMC2, MAPK7, SLC3A2, CYB5R3, IGSF3, MEX3C, CSNK1E, ATP9B, CAPNS1, TUG1, JUND, TCF7L1, HSPA6, RNPEPL1, PRRC2A, INHBE, NDRG1, NEDD9, CBS, EP300, PFKFB4, SEZ6L2, PIK3R2,
PLEC, TNK2, SUPT6H, KDM2A, FAM168B, KDM5C, DPYSL2, FLNA, PLXNB2, NDFIP1, CEMIP2, HCFC1, PKM, GRB10, LAMP1, CD36, FLOT2, MGLL, TNPO3, LSR, BRD4, DMWD, BLTP2, OBSL1, EFNA1,
CAMTA2, DTX3, DLGAP4, CKAP4, APP, SLC6A9, IGF1R, CFP, NES, MYBL2, BCL2L13
